Mitochondrial Function Gene Module From Cerebral Cortex PMID18849986
Homo sapiens, Enrichr library HDSigDB Human 2021

Study: PMID:18849986
Set type: gene signatures collected for Huntington's disease research
Resource: https://www.hdinhd.org/

Genes (58):
BAG1 CAMK1 LSM7 CDH22 LRPAP1 COX6B1 RHOQ GPS1 CA4 NAA11 ELOB LCMT1 PDCD2 CDK5R2 FBXL15 MRPS11 PSMB3 WIPI2 EDF1 ASL ATP5PD SLC27A5 UBXN6 DPYSL4 NHP2
PPP1CA POLR2L PSMD13 PRDX2 GADD45GIP1 TXNL4A PTRH2 ZNF821 DGAT1 PES1 COPS6 BABAM1 NDUFS6 NDUFA7 COMMD9 EXOSC4 PELI1 DSE STOML2 EIF3K MRPL28 UXT NDUFA8 COX5B LGALS1
ENDOG BAD PPP1R7 SNRPD2 CHMP2A NDUFA2 RUVBL2 CALHM2
